Organism: Homo sapiens
Source: BioGRID ORCS
Library: Brunello (human) (CRISPRn, knockout, Cas9)
Format: Pool, positive selection
Genes scored: 20105
Analysis: MaGeCK
Hit criterion: Score.2 (p-Value) < 0.1 AND Score.4 (sgRNA number) > 3.0
Study: Vervoort SJ (2021), PMID 34004147

Hits (554):
MTHFD1, INTS12, INTS6, BTF3, ALAD, SPOP, MRPL46, DOHH, IMPDH2, KIDINS220, NAA15, ZMYND8, PAICS, COX17, OXSM, LCOR, METTL17, DHODH, RPE, RPL28, UBE2G1, SEPHS1, DARS2, EIF4A1, PFAS,
MIOS, NUBPL, SGF29, HMBS, UMPS, MYC, PHF6, MDH2, ATPAF2, PRORP, ELP3, NR2C2AP, SURF1, MRPL11, TAFAZZIN, TFAP4, MOCS3, YME1L1, MECR, PDCD2, CAD, ADRM1, C1QBP, PHIP, PDSS1,
COQ7, MTO1, MRPL23, TWNK, XPR1, DCAF7, PAPOLA, ATP5F1B, RPUSD3, GATAD1, NDUFS8, ZNF706, POLG2, IPO4, SIN3B, EZH2, UCK2, FASTKD4, VARS2, CTU2, MCAT, COQ3, CTU1, PPAT, MRPL39,
PARS2, VDAC1, SLC19A1, GTPBP6, MRPL57, MTG1, COX4I1, SET, MARS2, MLST8, EARS2, NOA1, TMEM242, MRPS6, PET117, MRPS27, ATIC, MRPS16, ANG, FARS2, PDE12, UQCRB, UBXN7, GTPBP10, SLC25A51,
RTCB, MIPEP, SHMT2, MED23, DDX28, SUMO1, HEMK2, PHF12, ELP2, COX14, FBXO11, MED13L, FZR1, CBX8, TKT, WDR59, PNPT1, SLC2A1, MED1, GTPBP8, SLC25A19, TYMS, SEC63, NDUFS7, WARS2,
POLG, SARS2, NDUFB3, GTPBP3, MTMR9, HK2, LARP1, NDUFAF8, TOX4, RPUSD4, PDHB, UBA5, ROMO1, STIP1, UFC1, CYB5B, MRPL30, MTPAP, COX11, MALSU1, ALAS1, DOLK, SKIC2, MRPL13, NDUFA1,
RNASE1, LARS2, DISP3, CCNB1IP1, VPS35, ATP5MF, NDUFAF6, BLTP2, NGLY1, DPH3, COX5A, UQCRC2, GFM1, AARS1, HCCS, ZNF592, KAT5, UFSP2, ELP5, ATP5PO, RIPK3, POTEG, NYNRIN, FOXP1, LSM12,
EIF3CL, OR6C1, PUM3, ZNRF2, EED, MRPS2, INTS1, CDK6, FOXRED1, FDX1, YBEY, HARS2, MRPS5, AFF1, GPR158, C1orf54, MBTPS1, YARS2, TTLL5, MTERF4, PMAIP1, MRPS18B, ZNF217, SLC7A5, MRPS35,
PTCD3, AVEN, OR5AU1, SDHAF2, DCAF11, THRA, RPTOR, NADK2, TRUB2, IGIP, TAMM41, GOLGA6L10, RPP21, EIF1AX, CSNK1D, TADA2B, AP1M1, FASTKD5, IPO11, INTS8, VPS29, MRPL17, CTCF, MDM4, CYC1,
COQ2, UQCC2, NDUFV1, SP1, SUB1, CCDC25, ELF2, NDUFB4, CLYBL, ECSIT, VPS41, SLC35B1, COX20, RNASE11, TAF5L, ELOVL1, GCSH, DHX30, ARNT2, MYOF, ZNF296, RIOX1, MRPL32, IRF8, ATF1,
OSBPL8, RNASE4, MRPS18C, MRPL51, HSD17B12, MRPS22, AACS, KRTAP21-1, FLRT2, CCDC117, CSNK1A1, MRPL12, CDH24, QRSL1, NRBP1, CTC1, FAM117B, MRPL52, ERAL1, BAHCC1, CTHRC1, DPP9, B4GALT3, GFM2, CEBPE,
ABCA4, SRP9, KCNJ13, PGS1, SPATA31A1, SPDYE2, PDS5A, SCO2, DDI2, TMEM70, LIPT1, CRHBP, HAUS4, TAPBP, CINP, PDHA1, SPPL3, COXFA4, SUPV3L1, KCMF1, PITRM1, SLC25A4, IP6K1, CYP20A1, CAMSAP3,
IREB2, TFAM, MRPL9, PFKP, LY6G5B, CTDSPL2, RPS4Y1, MRPL19, PPP4R1, MRPS9, RFT1, AARS2, DHFR, GRIN3B, RAD54L2, MTNAP1, CHCHD1, MRPL28, SINHCAF, SUV39H1, HSP90AB1, LRRC10B, GTF2H5, ELL2, RAD51AP2,
COX6B1, MRPS10, LTB4R2, PPT1, TPRKB, MTA1, MRPL49, CLDN19, SLC30A9, RALY, CWC25, ARMH4, DMAC1, PIEZO1, WDR1, PUS1, TRMU, MRPL36, RUBCNL, FKBPL, COA6, METTL5, GZMB, TOMM70, SLC10A4,
ANKRD26, CCDC3, SIRT6, MRPL34, ATP1B3, DKK3, ZNF605, NSUN3, KDM8, SPATA2, HOXC12, MRPS18A, ST6GALNAC3, PTCD1, MPC2, MORF4L2, MPHOSPH10, TIMM13, PPIH, CSTF3, CHRNA6, LILRA2, OR4K15, SEC11C, NDUFAF4,
HMGXB3, NDUFC1, DDRGK1, PYDC2, EIF3G, HTRA2, MLLT1, GADD45G, CCNY, CCM2, PNPLA8, TAP1, POLR1E, IMPG2, DNAJC16, PCDHGA2, FOCAD, ZNF526, POLR3D, MICOS10, SLC10A3, MRPL41, STT3A, SMARCAL1, FOXD4L4,
BPIFB2, CLCA1, NUDT5, MRRF, NAXD, SEC22A, PLAT, MPC1, BRAP, DLD, CFAP418, SMCO4, USP17L18, METTL18, SPAG6, KLHL41, SAV1, CLN8, H2AC18, CNGB3, NMT1, NSUN2, LPL, BCL2L11, GLI4,
CLEC4OP, RAD51C, RBPJL, MEFV, DNTT, SPINK14, MRPL43, NPY1R, H2BC21, C17orf78, LIN54, EPB41, ZRSR2, LHFPL6, M6PR, CRYAB, NEK9, ACBD6, RRS1, DEFB130B, KCNS2, VPS26A, ECHS1, ABL2, SLC50A1,
NGRN, WDR48, SMARCA5, PDCD5, RAB25, MCOLN1, RHOA, ATP2B1, MUC3A, COX6C, RBBP6, STEAP3, VCF1, PA2G4, FOXN3, RASGRP3, QSER1, FAM32A, SMIM22, GAS2, CDIN1, CYFIP2, SLC7A7, AKT1S1, CRNN,
STXBP4, RHOBTB1, SMPX, SDC1, OSGEP, HJV, AAK1, ZDHHC17, PALB2, MYCL, ITGA2B, TATDN3, ID1, RDH5, RAPGEF4, ITGAL, IKZF2, PRAMEF9, HPCAL4, SPIB, CR1L, CNIH2, MEIS2, SSX1, CENPX,
TMA16, SEC24D, TNRC6C, TSLP, TSEN34, POU2F3, BRWD3, EDEM2, PRAC1, OR10K1, GLS, SUMO3, ADAM32, PDXK, ASL, ATP5ME, TSPYL5, NKAIN3, FCGR3B, ENO2, SEC23A, SELENOS, HTR2B, IL13RA1, PTX4,
NSMCE2, SUPT20H, NFXL1, HPF1, GFER, SCD5, TGM5, AP1G2, LPIN3, STN1, EDDM3B, FGFR2, CACNG5, PNMA8B, PIM3, CLRN2, ZNF576, MAST2, CPB2, GTPBP2, MMP27, ZMPSTE24, GPR22, CACUL1, ASB6,
FAM171A1, USP17L29, TMEM65, DGKK

Screen: Increased resistance to drug in THP-1, AZD5576 (CDK9i) 150.0 nM
KO of the hit gene results in increased proliferation in the presence of the CDK9 inhibitor AZD5576
Cells: THP-1 (Monocytic Leukemia Cell Line)
Setup: Drug Exposure, 21 Days, AZD5576 (CDK9i) 150.0 nM
Phenotype: response to chemicals
